Organism: Homo sapiens
Source: Enrichr library LINCS L1000 Chem Pert
Set type: genes differentially expressed after treatment with a drug or compound
Resource: https://clue.io/

Up-regulated or higher (55):
- COPZ2 (coat protein complex I subunit zeta 2)
- PTK2B (protein tyrosine kinase 2 beta)
- PLP1 (proteolipid protein 1)
- RPA1 (replication protein A1)
- PLSCR2 (phospholipid scramblase 2)
- ASMTL (acetylserotonin O-methyltransferase like)
- CDC14B (cell division cycle 14B)
- ACBD3 (acyl-CoA binding domain containing 3)
- TGM2 (transglutaminase 2)
- CSNK1A1 (casein kinase 1 alpha 1)
- HHEX (hematopoietically expressed homeobox)
- ARFRP1 (ARF related protein 1)
- ATG3 (autophagy related 3)
- REEP4 (receptor accessory protein 4)
- PKLR (pyruvate kinase L/R)
- RRP12 (ribosomal RNA processing 12 homolog)
- CST8 (cystatin 8)
- C2CD5 (C2 calcium dependent domain containing 5)
- DIMT1 (DIM1 rRNA methyltransferase and ribosome maturation factor)
- BCLAF1 (BCL2 associated transcription factor 1)
- CLIP1 (CAP-Gly domain containing linker protein 1)
- ASGR2 (asialoglycoprotein receptor 2)
- FTH1P5 (ferritin heavy chain 1 pseudogene 5)
- DMAC2 (distal membrane arm assembly component 2)
- FERMT2 (FERM domain containing kindlin 2)
- PLXNB1 (plexin B1)
- MNAT1 (MNAT1 component of CDK activating kinase)
- RNASEH2A (ribonuclease H2 subunit A)
- H2BC8 (H2B clustered histone 8)
- PLXNA1 (plexin A1)
- DPT (dermatopontin)
- ENPP1 (ectonucleotide pyrophosphatase/phosphodiesterase 1)
- MYDGF (myeloid derived growth factor)
- SNCA (synuclein alpha)
- NPR1 (natriuretic peptide receptor 1)
- ERC2-IT1 (ERC2 intronic transcript 1)
- SLC38A6 (solute carrier family 38 member 6)
- CTSE (cathepsin E)
- SERPINB3 (serpin family B member 3)
- DOCK6 (dedicator of cytokinesis 6)
- CHRNG (cholinergic receptor nicotinic gamma subunit)
- PTMA (prothymosin alpha)
- RAB11FIP2 (RAB11 family interacting protein 2)
- SLC30A10 (solute carrier family 30 member 10)
- ZC3H7B (zinc finger CCCH-type containing 7B)
- CTF1 (cardiotrophin 1)
- ECD (ecdysoneless cell cycle regulator)
- SLC29A1 (solute carrier family 29 member 1 (Augustine blood group))
- BUB1 (BUB1 mitotic checkpoint serine/threonine kinase)
- NPEPL1 (aminopeptidase like 1)
- SRPK3 (SRSF protein kinase 3)
- RREB1 (ras responsive element binding protein 1)
- CGGBP1 (CGG triplet repeat binding protein 1)
- MTHFD2 (methylenetetrahydrofolate dehydrogenase (NADP+ dependent) 2, methenyltetrahydrofolate cyclohydrolase)
- ARHGEF7 (Rho guanine nucleotide exchange factor 7)

Down-regulated or lower (38):
ACSL6 AFF1 ARL3 BRD7 CCDC91 CD47 CD69 CDK7 DHX29 DNAJC9 FOXM1 GABRA4 HSPG2 IFRD1 ITGB4 ITGB5 ITGB6 KCNJ12 KDM3A KLK8 MPP3 MYO1F NRP1 NUBP2 PDE4DIP
PPP2R5D REX1BD SEC22B SLC26A1 SMAD3 TANC2 TCF12 TG TMT1A UBR7 YIF1B ZNF821 ZNF862

Gene set: CPC014 HA1E 6H-BRD-K99616396-10.0
